# MEOX1

Organism: Homo sapiens
Source: Harmonizome dataset LINCS L1000 CMAP CRISPR Knockout Consensus Signatures
Set type: gene perturbation
Association: gene-gene associations by differential expression of gene A following perturbation of gene B
Measurement: gene expression by L1000 assay

mesenchyme homeobox 1. This gene encodes a member of a subfamily of non-clustered, diverged, antennapedia-like homeobox-containing genes. The encoded protein may play a role in the molecular signaling network regulating somite development. Alternatively spliced transcript variants encoding different isoforms have been described. [provided by RefSeq, Jul 2008] (NCBI Entrez Gene Database, 4222)

Increased expression (250):
TIMM22 HTRA1 SEMA5A SPOCK1 PLXNB2 LCN2 SPON2 CXCL14 BGN HIP1R EEF1A2 CTBP2 MAZ ACADVL SRC ISYNA1 BASP1 GPNMB PDZK1IP1 IL7R CLTB MICALL2 LRP4 IPO13 VNN1
PTGS2 SDC1 STXBP2 TSPO PF4 DHCR24 MT1X FADS1 SORBS3 CRISPLD2 SFXN3 DKK3 IGFBP2 MYBL1 GPR137B DEGS1 HMGA1 CD4 REG1A TTC38 LGALS4 TMC5 GRINA MARCKSL1 TECR
MXRA7 AEBP1 CD320 TUBB2A MSMB CYP1B1 MDK CLIP2 SCUBE2 SLC25A1 GALNT6 MT1G TFF1 MT1F KIAA0930 HDLBP PBLD RANGAP1 PLXNA1 HSPA1A PGLS APOD ARG2 TCN1 CRELD2
PID1 DAXX TCIRG1 EIF5A WDTC1 MINK1 FXYD2 BAG6 AGRN FHOD1 ELF3 UROD CCNF SNCA MT1HL1 DPEP1 MMP1 SERPINA1 ATG2A MAD1L1 NAV2 NDE1 CBS NUDC MT1H
RCAN1 GMPR REG1B ATP6V0D1 CROCCP2 MMP7 TGFB1 TM7SF2 NPEPL1 PDLIM4 NME3 KLK3 RABEP2 CXCL12 CCL5 ADCY1 RAB13 RIPK4 MXRA8 SUPV3L1 KCNJ16 PRKCA MLPH TSPAN8 PGGHG
PXDC1 LEFTY1 NANS DDAH1 FKBP9 JAG2 TRIM8 NBEAL2 EIF3G SPRED2 UCP2 PIEZO1 TFPI2 TAPBP GPX2 ANPEP SLC44A4 C1QTNF1 DPP4 COCH RAPSN SLC7A8 ZBTB18 GREM1 ARSL
SMTN AZGP1 PDCD4 PPIF SCAMP4 ZDHHC7 PKD1P1 JUND UBXN1 RCBTB2 CDH1 CENPB ABCC4 ZGPAT BRCA1 ECM1 CD74 C14orf132 CD8A FASN MOK STUB1 MUC5AC GDF15 KLK2
AP2A2 DCXR TUFM PLAT PRKCSH DUOX2 IGFBP5 SDC3 PYGB GSDME FARP1 GBA1LP OLFM4 INTS1 TSC2 PPBP ATP10B TSPYL5 JCHAIN ROBO1 CDH2 PDGFA ALDH4A1 LGALS3BP TGFBI
SKIC2 FHIP2B PYCARD ASB1 LSM5 TXLNA PRRC2A RNF187 CLCN7 CRYM CTSD DMBT1 PPP1R7 LYZ MMP3 GPC1 VEGFA AP1G2 LPAR6 RIN1 SRRT PELP1 ASPN THBS2 CCL21
ARPC4 NSMF FAXDC2 GAPDH HS2ST1 TST TSPAN4 MRPL2 CYP27B1 ABHD2 PLIN2 MYBL2 SART1 XPNPEP1 LTBP2 P4HTM VPS51 MYBBP1A SERPINF1 SIGIRR P3H2 CREB3L1 THAP4 ZCCHC24 IQCE

Decreased expression (250):
SSBP2, MAP7, NPR3, HOPX, ITM2A, CSRP3, COMMD10, TSPAN6, TLK2, RHOBTB3, TPD52L1, CD34, CLDND1, RGCC, B3GNT2, FABP7, ANXA3, SRSF1, TENT5A, CKS2, ARL6IP5, GPR37, ARHGEF3, EXOC5, SLC1A3,
ARPC5, CXCL10, RAD23B, GALNT12, SELENOT, SCARB2, MECOM, ITPR1, S100A2, NMD3, RHOA, HIPK3, S100P, SGPP1, HACD3, VLDLR, TMEM230, HHEX, CD59, RNFT1, CAV2, GGH, PHACTR2, B3GALNT1, GALNT7,
CDS1, MARCHF7, SCAMP1, TMEM47, MED21, STOM, SLPI, F2RL1, COG5, TMOD3, RSL24D1, GLIPR1, EMP1, ANOS1, CAPRIN1, ID2, ENPP2, PSMD10, ACTC1, PTP4A1, DLST, CD164, GTF2A2, VSIG4, RAB1A,
RCHY1, RHOH, HACD1, NNT, FOLR1, PTBP3, PBX1, MYO5C, TRAM1, FZD6, SPINK2, ABHD17B, TSPAN5, PLPP3, TAF9B, SMAD5, DLG1, GNA13, DHRS2, TMEM126B, ENC1, SRP72, PTGER4, TMEM70, MED28,
CCL14, GPM6B, PRKCB, ELAVL1, CTTN, BTBD3, IMPA2, TPM4, TGFBR2, CCND1, AUTS2, CCNA2, MAN2A1, CA2, TMEM135, RHOB, PAICS, PLCB1, REEP5, BCAP29, PSMA3, MRPL42, DCPH1, STAM, PCLAF,
GRIA2, ID4, SELENOP, SLC39A8, PEX3, KRT19, CHMP5, MS4A4A, SERPINI1, DUSP5, NEBL, ZNF652, ME2, TMEM267, RDX, ITGA6, CHMP2B, RESF1, TSC22D1, NEK7, CD99, RNF14, CD52, GDE1, RIOX2,
SPTSSA, CD69, ATP5F1C, TMEM106B, MYCN, TRMT11, POLR2K, EIF4G1, CAPN7, ACTR10, PTER, FBN1, ENSA, ATG5, ALDH18A1, HIGD1A, FAM3C, NDUFS4, MRPS30, NFYA, ZMYND11, RBBP4, PAPSS1, DNAJB9, LAMTOR3,
PCYOX1, CD14, SSX1, SNAPC3, ERG, SLC39A6, CD163, YWHAH, KLF9, CHPT1, ANAPC10, YIPF5, PPM1D, KLF5, RPRD1A, ZBTB35, TPRKB, AKR1C3, SPIN1, COPA, ATP6V1G1, ID3, FASTKD3, MGST3, PNO1,
RMND1, CDCA4, RBM7, NUP37, TGFB3, RCN2, WASHC4, MPZL2, AP1S1, ETNK1, IQGAP2, ZSCAN31, GATM, DAZAP2, SOX11, GUSBP3, YAP1, DUSP11, BCL11A, HP, ADAM10, AHCYL1, CDC42, PDGFC, ARHGAP44,
PPID, BAALC, S100A14, CCNG2, ATP6V1C1, NCK1, ACTB, GPD2, CANX, ESRP1, GASK1B, MRPS28, NR1D2, CREBZF, PLAGL1, BAG2, BTG3, CAPZA2, CUL1, DCK, IL18, MLLT10, MNAT1, SPATS2L, CLEC2B

Link: https://ncbi.nlm.nih.gov/gene/4222
